Ino80 Required Oncogenic Non-Small GSE85118 1
Homo sapiens, Enrichr library RNAseq Automatic GEO Signatures Human

Study: GSE85118
Set type: genes differentially expressed between conditions of a GEO RNA-seq study

Up-regulated or higher (250):
SCRN1, TM4SF4, ISCA1, ABTB3, GDAP1, EEF1A2, GET3, CLPTM1L, MYLK, CKB, ATF2, WASF1, MCM2, DCPH1, UHMK1, MPI, WWC3, HNF4A, PROS1, MBNL1, NTRK3, MICAL2, CACNA1G, CH507-42P11.8, CHM,
SH3BP4, ABCC3, FCGBP, NDC1, FGFR4, FSCN1, IQGAP2, SUCLG2, TUBB4A, SH3BGRL, MSMO1, SHCBP1, HMGCS1, EIF2B5, TMEM179B, ZNF532, CPSF2, ENC1, IER5L, ACSF2, ALDH3B1, ELOVL2, FADS1, DTYMK, CXCL5,
ELL2, SLC39A9, PRSS23, FOXK2, SLC7A7, NEB, ANXA8L1, BANF1, PIK3CB, SARNP, PKD2, SRC, ADAMTS10, NIPSNAP1, ARPC5, SPDEF, MGAT5B, PDGFRL, PAAF1, PPT1, SLC31A1, HDDC2, SAT1, FBXL17, HR,
TWF1, C12orf75, BBX, ATL3, SPTSSA, KCNK5, APOC1, SEC62, SLC23A2, PRPS2, CD38, ZSWIM7, SLC67A1, FAM162A, TTYH3, CLMN, AHR, RP2, CD44, ZNRF3, IGSF11, CYB561A3, H3-3A, DNAJB6, DAPK1,
HILPDA, CRIP2, RNF19A, PRKCA, UNC13A, AGRN, KRT8, PSMD5, HEXIM1, SLC12A2, DIXDC1, KRT18, NAA50, GLYR1, RHOV, CARMIL1, HIP1, DHCR24, MRPL10, MORC4, SLC16A3, SPOPL, VAV3, ANKFY1, LIN7C,
CYSTM1, THRA, ZMYM2, REXO2, NECTIN1, MRC2, SUDS3, CDH1, ZNF281, TPD52L1, COL4A1, BICC1, AXL, RAB31, DNM1, FADS2, PLD1, TMEM37, GPRIN2, GPKOW, SFRP1, SCAMP1, TNS4, ANXA4, ARHGAP19,
NIPSNAP2, CAMK2N1, SEPTIN6, MGLL, FGFR3, BMPR2, STEAP1, NARS1, SNRNP40, TADA2B, RAB27B, NDUFS2, ECH1, XPR1, MZT1, GALNT10, SELENBP1, FMR1, MYO15B, SERPINB1, TMEM132A, CTDSP2, UPK1B, NTS, CHSY1,
SCD, AHCYL1, IRS1, TGM2, SLC16A2, CEP20, ERBB3, FRAS1, DHRS3, NLN, TC2N, SEMA6B, CAV1, TMSB4X, TMED2, BHLHE40, H3P6, STEAP2, DOK4, COPZ1, RB1, HPGD, DDX23, CYB5B, KCNAB2,
UMAD1, NHERF2, MRPS35, MAD2L1, PBX1, CA12, SH3PXD2B, RTN4RL2, PSMA4, MYRF, MORF4L1, FGFR1, CCZ1, MMP24, CHGB, TP53I11, TK1, ADSS1, TSPAN14, XRN2, CP, HGD, PDE6D, PRTFDC1, HMMR,
DENND5B, BTBD2, SHANK2, H1-0, DEPDC1B, JUP, INHBB, TMOD3, AK4, C1orf198, RBM47, INO80, CD24, PIK3C2B, SLC29A4, SDK2, LIMCH1, VCAN, INSL4, DNA2, DKK1, AHNAK2, DBN1, USP14, PIR

Down-regulated or lower (250):
ACVR2B, ADGRG6, AEN, ANKH, ANKRD1, ANKRD26, ANKRD40, AREG, ARL2BP, ARPC3, ASNS, ATOH8, ATXN7L3B, B4GAT1, BBC3, BCAN, BCAS1, BIN1, BMERB1, BMP6, BNIP2, BRMS1L, BTG2, C2CD2, C5,
C6orf120, CALU, CCDC150P1, CCDC90B, CCDC97, CCNG1, CD55, CDC25A, CDH24, CDK6, CDKL5, CDKN1A, CES1, CHAC1, CHML, CHMP1B, CHPF2, CHST14, CLDN1, CLIP4, CLN8, CLU, CMTM3, COL4A6, CORO1B,
COX7C, CSF1, CTSL, CYLD, CYP4F3, DCAF16, DDIT3, DEAF1, DEF8, DNAJB4, DNAJC1, DNAJC12, DOCK4, DPP7, DUSP14, DUSP22, DUSP3, EDEM3, EEA1, EIF3C, EIF4E2, EIF4EBP2, ELOA, EPB41, EREG,
ERRFI1, ETS1, EXT2, EXTL2, FAM217B, FAM234B, FAM3C, FAM50A, FAS, FBXW7, FDXR, FIZ1, FKBP14, FKRP, FNIP2, FST, FURIN, GCNT2, GCNT3, GID4, GLMP, GNA12, GNPTAB, GPAT3, GPATCH11,
GPC1, GPR137, GPT2, HARS1, HAS3, HERPUD1, HGSNAT, HMOX1, IGF2BP3, IL6R, IPO7, IRF7, ISG20, ITGA10, ITGA11, KCNC4, KCNF1, KHNYN, KIAA0319, KLF4, KLF6, KLHDC7A, KMT5A, LAPTM4A, LATS2,
LIPH, LONRF2, LRFN3, LRP10, LRRC75A, LXN, MAFG, MAN2A2, MAP3K14, MAP3K3, MARS1, MARVELD1, MATN2, MATN3, MCL1, MFF, MGAT2, MGAT4B, MICB, MSC, MTHFD2, MYO5B, NDE1, NDUFAF6, NEU1,
NFE2L3, NFKB2, NOP53, NPEPPS, NR0B1, NR4A2, NR4A3, NRG1, NT5C2, NTN4, PAPLN, PARVA, PBXIP1, PC, PDCD7, PGAP6, PHF10, PIK3R3, PLAU, PMP22, POFUT1, POGLUT1, PPP1R3C, PQBP1, PRADC1,
PRDM4, RABL6, RAI14, RANBP6, RAP2B, RBM3, RCN2, RFK, RHOB, RHOF, RICTOR, RNF167, ROCK2, RP11-343C2.11, RPL22L1, RPL27A, RPS12, RSL24D1, SACK1H, SARS1, SBDS, SCARA3, SEMA4F, SEPTIN5, SERPINB8,
SERPINE1, SERTAD1, SERTAD2, SIRT2, SLC17A5, SLC1A5, SLC25A22, SLC26A2, SLC29A3, SLC35D2, SLC35G1, SLC39A6, SLCO2B1, SMPD1, SORT1, SPOCK1, SRPK2, SSH2, ST3GAL5, STC1, STK35, STK40, STMN1, SUN2, SYNE1,
SYNPO2, TCN2, TDP2, THAP12, THBD, TIMP2, TMEM41A, TMOD1, TNFAIP3, TP53I3, TP53INP1, TRAFD1, TRIB3, TRPA1, TULP3, TXNDC15, UBXN1, ULK1, VASH1, VPS36, VSIR, WASHC2C, WIZ, ZDHHC23, ZNF512B
